# Acepromazine

Organism: Homo sapiens
Source: Enrichr library LINCS L1000 Chem Pert Consensus Sigs
Set type: genes differentially expressed after treatment with a drug or compound
Resource: https://maayanlab.cloud/sigcom-lincs/#/Download

Up-regulated or higher (246):
FLRT2, CYP1B1, MYCN, EGF, AMPD3, HERC2, ATP8A1, PPP1R13B, BRIP1, VPS28, TXNDC9, TCIM, ARL6IP5, SRD5A1, MPC1, PYGB, CKLF, ADAM8, ZNF268, CX3CR1, CDA, PRR7, LPAR6, SLC12A2, SCUBE2,
PTGER4, DLK1, LPL, GUCY1A1, QTGAL, PADI2, TSPYL5, IFI6, YME1L1, CENPU, PARP2, CIB1, MAF, DPYSL2, FKBP5, ZFYVE21, WWTR1, ITGAM, SPON1, CEACAM6, HIRA, KAT6B, PPFIBP1, TMSB15A, TGFA,
DHRS2, LITAF, CANT1, IL17RB, PRKACB, GINS2, SGCE, CDK6, BPI, SCGB1D2, CORO1A, DLST, PDIA3, KRCC1, CPE, ALDH1A3, DTL, CALCA, DNM1L, VASH2, SPDEF, MB, POLR2B, SKAP2, COL14A1,
BANP, NPIPB3, PDAP1, TSPAN8, EGR2, IFI44, CAMP, FBXO21, CHODL, RRP8, RBPJ, CDH11, PRTN3, DEGS1, PFKP, G0S2, COMP, RNF125, TNFRSF21, THAP11, DAPK1, NR4A2, AACS, FABP4, SERPINE2,
NR2F1, SLC26A2, AP1S1, ADGRG2, ZBED8, QPRT, FAIM, KCTD12, PHLDA2, NEFH, MPO, ZNF652, AKAP12, ISL1, IFIT1, SOBP, LTB, OAZ3, PRPS2, C7, NREP, OSR2, DNAJC12, SCG5, ISLR,
S100P, FAM171A1, LTF, EGR3, GREM1, RNF34, DEFA4, FA2H, TRIM14, CLDN3, CHFR, COG7, DEPTOR, ANK2, FRMD4A, SIKE1, GALNT6, NUSAP1, RAB40B, ADD3, AAMDC, SYNDIG1, ARPC5, RCBTB2, FBN1,
PXMP2, ARPC1B, PTPRN2, MIS12, CLGN, OGN, NUAK1, SFRP4, SLC1A1, PGAM1, CCDC86, PCYOX1L, SEMA4C, APEX1, NOTCH2NLA, RNF167, SERINC5, PITPNC1, DGLUCY, KLF9, ASRGL1, THBS1, ANXA3, MARCKS, IL1B,
SVIL, SORL1, CYTL1, TARP, EMP2, CRABP1, APMAP, CDC25B, ASCL1, RNF144A, CD1E, RGS17, FXYD6, IFIH1, GINS1, FAR2, VCAM1, PROM1, CCNB1, CST7, KIT, SCGB2A1, CAPN2, IFI44L, RET,
MX1, RLN1, PDCD6, NRCAM, NR2F2, CCNE2, CSTB, GAS2, ADO, TCN1, TFF3, ISG15, SNAI2, ATP8B1, RBP1, NVL, RAD23B, PELO, CEACAM1, CCN5, ESRP1, STK10, WT1, ANXA6, DNAJC7,
MMP7, JAM3, MAMLD1, FBLN5, RNF4, MGAT4A, NCK1, CALML5, FRZB, HSD17B2, STAR, HOXD1, RGS10, AOPEP, THBS4, HOXC6, BEX3, HOXB13, MYBPC1, CRELD2, PAPSS1

Down-regulated or lower (248):
ZEB2, YES1, MT1G, TGFBI, CXCL14, ASNS, APOB, HACD2, C5, AHNAK2, SERPINI1, RBM34, TP53I3, PLTP, CLU, SQSTM1, ERBB4, TPM2, CALR, BLNK, CIB2, ICAM1, LGALS4, GZMB, TGIF1,
MAGEA3, SLC4A2, CYBB, ID4, BID, MALL, EIF2S3, ALDH1A1, ASPH, SFTPD, RAB11A, CCN2, CNN3, TFR2, UBQLN2, MTCL1, AKAP7, CXCL9, SLC39A8, AADAC, TTC17, CTSB, FCER1G, STC2, CXCL10,
PMP22, TP63, TUBB2A, COL6A2, SERPINB9, ALDH3A1, SDC3, RCAN1, KRT18, P2RY14, APOM, PRKCSH, DEPP1, STK24, PLD3, PLVAP, FLT1, SLC6A8, CA12, NPEPL1, SLC7A5, FGB, SPRED2, GBP1, CFD,
GNG11, C1QA, DKK1, IRF1, CD74, PPP1R15A, PNMA8A, STAT6, WBP2, NOP53, INHBB, SLAMF7, GLUD1, IKZF1, EMP1, GPM6A, EOGT, TGFB1, COL11A1, ABHD4, ACSL5, PAK2, CLCN3, SDC4, PRDX1,
DHRS3, CLIC3, KRT5, ATP13A2, DSG3, AQP1, PPP2R5E, CSF2RB, YWHAE, FBN2, NTS, CES1, RAPGEF2, TMEM14A, ATF3, AMIGO2, CAVIN2, GCLM, AIM2, MET, RHOB, STC1, UBP1, RPS4Y1, CMPK1,
KRT81, S100A10, VIM, BLVRB, HMGA1, SERPING1, JCHAIN, GBP2, NME4, CHAC1, MAGEA12, TAL1, TPST2, DUOX1, DHRS11, GRIA2, CD36, MT1X, ATP6V1D, DRAM1, FGG, ARID4B, DMTN, FCGRT, RUBCNL,
SLC16A1, C1QB, ARID1A, JUND, SGCB, COPS7A, AGRN, BEX1, CST3, GPX2, CD38, RND3, LMO3, GNAS, CTSZ, MACF1, MDFIC, APLP2, LRP1, MICALL1, KCNJ2, GLDC, KANK1, SORBS3, HEY2,
SALL1, C1S, PRAME, GJA1, TBL1XR1, DUOX2, MPP1, F3, MT1HL1, COL18A1, APOL3, ANPEP, KRT6B, VSIG4, NES, COL5A2, LSM5, CXCL11, C2, VTCN1, WIF1, EIF1AY, NT5DC2, SLC30A1, GCLC,
RARRES1, CHST2, KDM5D, UBE2M, GSTO1, VSNL1, MAGEA6, GGH, PDE8B, EFEMP1, SMARCA1, COL4A6, PLS3, KRT14, PSMB3, APOA2, DUSP14, FN1, MXRA5, TCL1A, GDF15, HDDC2, MT1H, SPOP, SNX10,
RHCG, FAM107A, ABCG2, IDO1, SLC3A2, SLC47A1, ENO2, TMEM158, TCTA, MT2A, CCL18, PSAT1, SERPINA1, CD163, SRC, RALB, SELENBP1, KRT8, RGCC, MT1E, TGM2, DIPK1A, RERE
